Organism: Homo sapiens
Source: Harmonizome dataset LINCS L1000 CMAP Signatures of Differentially Expressed Genes for Small Molecules
Set type: small molecule perturbation
Association: gene-small molecule associations by differential expression of gene following small molecule perturbation
Measurement: gene expression by L1000 assay

Increased expression (35):
- 1060P11.3
- ATF3 (activating transcription factor 3)
- ATP6V1D (ATPase H+ transporting V1 subunit D)
- C6orf62 (chromosome 6 open reading frame 62)
- CD36 (CD36 molecule (CD36 blood group))
- CD9 (CD9 molecule)
- COL9A3 (collagen type IX alpha 3 chain)
- CTSB (cathepsin B)
- DNAJB1 (DnaJ heat shock protein family (Hsp40) member B1)
- FHL2 (four and a half LIM domains 2)
- FOLR1 (folate receptor alpha)
- GSAP (gamma-secretase activating protein)
- H2BC12 (H2B clustered histone 12)
- H2BC5 (H2B clustered histone 5)
- HMOX1 (heme oxygenase 1)
- HSPA1A (heat shock protein family A (Hsp70) member 1A)
- HSPA6 (heat shock protein family A (Hsp70) member 6)
- IGL (immunoglobulin lambda locus)
- IGLL1 (immunoglobulin lambda like polypeptide 1)
- INPP1 (inositol polyphosphate-1-phosphatase)
- JMJD6 (jumonji domain containing 6, arginine demethylase and lysine hydroxylase)
- KRCC1 (lysine rich coiled-coil 1)
- KRT13 (keratin 13)
- LMO4 (LIM domain only 4)
- NMU (neuromedin U)
- NPL (N-acetylneuraminate pyruvate lyase)
- NPTX2 (neuronal pentraxin 2)
- PPP1R15A (protein phosphatase 1 regulatory subunit 15A)
- S100A2 (S100 calcium binding protein A2)
- STEAP1 (STEAP family member 1)
- TLE1 (TLE family member 1, transcriptional corepressor)
- TUBB2A (tubulin beta 2A class IIa)
- WT1 (WT1 transcription factor)
- XK (X-linked Kx blood group antigen, Kell and VPS13A binding protein)
- ZMYND8 (zinc finger MYND-type containing 8)

Decreased expression (37):
DPYSL2, INHBB, FAM107A, DDIT4, ENPP2, TRIM2, KRT7, CD93, WNT5A, CCL2, IGFBP5, PDZRN3, SLC11A2, FARP1, PRKCH, TIMM9, PSG5, SGK1, TCF4, DPYSL3, C3, STC2, EDNRA, P3H2, TNS3,
LIMCH1, STC1, AGT, CAMK2N1, CPS1, CD24, SDC2, GJA1, ARHGAP29, PEG10, SHANK2, LITAF

Gene list: BRD-K88198340_2-(6,6-dimethoxy-3-oxocyclohexa-1,4-dienylcarbamoyl)phenyl acetate GNFk-3_A549_6.0_h_10.0_um
